CPC019 PC3 24H-BRD-K60067222-10.0
Homo sapiens, Enrichr library LINCS L1000 Chem Pert

Set type: genes differentially expressed after treatment with a drug or compound
Resource: https://clue.io/

Up-regulated or higher (41):
- ABI2 (abl interactor 2)
- ADAR (adenosine deaminase RNA specific)
- ALG12 (ALG12 alpha-1,6-mannosyltransferase)
- ALOX5AP (arachidonate 5-lipoxygenase activating protein)
- APEH (acylaminoacyl-peptide hydrolase)
- ATF1 (activating transcription factor 1)
- ATP1A1 (ATPase Na+/K+ transporting subunit alpha 1)
- ATP2B1 (ATPase plasma membrane Ca2+ transporting 1)
- AURKA (aurora kinase A)
- BAHCC1 (BAH domain and coiled-coil containing 1)
- CA4 (carbonic anhydrase 4)
- CACNA1D (calcium voltage-gated channel subunit alpha1 D)
- CCDC144A (coiled-coil domain containing 144A)
- CEP85 (centrosomal protein 85)
- CLEC4A (C-type lectin domain family 4 member A)
- CMAS (cytidine monophosphate N-acetylneuraminic acid synthetase)
- DEFB1 (defensin beta 1)
- FOXC2 (forkhead box C2)
- GTPBP8 (GTP binding protein 8)
- HDAC6 (histone deacetylase 6)
- HNRNPH3 (heterogeneous nuclear ribonucleoprotein H3)
- INO80B (INO80 complex subunit B)
- ITGB3 (integrin subunit beta 3)
- ITGBL1 (integrin subunit beta like 1)
- KIF18B (kinesin family member 18B)
- KRT4 (keratin 4)
- KRT84 (keratin 84)
- LOX (lysyl oxidase)
- NOS3 (nitric oxide synthase 3)
- NPR2 (natriuretic peptide receptor 2)
- NR2F6 (nuclear receptor subfamily 2 group F member 6)
- PMPCA (peptidase, mitochondrial processing subunit alpha)
- PNLIPRP2 (pancreatic lipase related protein 2 (gene/pseudogene))
- PPP2R5D (protein phosphatase 2 regulatory subunit B'delta)
- PRR5 (proline rich 5)
- PSG3 (pregnancy specific beta-1-glycoprotein 3)
- QKI (QKI, KH domain containing RNA binding)
- SLC27A3 (solute carrier family 27 member 3)
- SNHG20 (small nucleolar RNA host gene 20)
- ST3GAL6 (ST3 beta-galactoside alpha-2,3-sialyltransferase 6)
- WASHC4 (WASH complex subunit 4)

Down-regulated or lower (20):
ACTN4 ADAM18 ADGRE5 ARHGAP25 ATP2B2 ATP6V0A2 BMP1 CNOT6 CNTNAP1 CTDP1 CTDSP1 DPY19L2P2 EED FBN1 GABRA4 NIPSNAP1 TADA3 TPM1 TSPAN4 UBE3B
